Organism: Homo sapiens
Source: Harmonizome dataset Tahoe Therapeutics Tahoe 100M Perturbation Atlas
Set type: drug perturbation
Association: gene-drug perturbation associations by differential expression of gene following drug perturbation
Measurement: gene expression by RNA-seq

Increased expression (100):
PLEC GRB10 NDRG1 IGFBP3 MYH9 LAMB3 HSP90AB1 LOC112694756 TRIO TSC22D2 MBOAT2 ERO1A HNRNPH1 KMT2E VEGFA FLNB EEF2 GPRC5A STRN3 DYRK1A ARRDC3 ABCA1 RCOR1 PPARD JUP
TPM4 KMT2C PTK2 LIMCH1 GNPDA1 RBPJ PAG1 SLC2A1 CD109 DTNA LDHA TMEM165 CTBP2 HNRNPU SEMA3B EIF4H FLNA FAM13A UBE2E1 IRF6 HNRNPD SREK1 EZR COPA FNDC3B
AHDC1 UBA6 LMNA PPP1R15A ZNF207 MICAL3 NIBAN2 HLA-C MAP4K4 PTPRJ MCL1 KDM6A HELZ UBE2H RHOA ITGA3 PICALM CCNY SUPT5H MSI2 RPL3 KDM5B NPEPPS KRT7 HNRNPC
RREB1 PFKFB4 ADAM9 DUSP10 CLIP4 ITCH KLF7 IGF2BP2 PKM SH3KBP1 AP2M1 FLNC ARHGAP29 MKRN1 PTPRF HNRNPH3 GBE1 CTNNA1 SF3B1 HNRNPA1 CAPN1 AGRN FAM3C ESYT2 PLAU

Decreased expression (100):
GAPDH, HSP90B1, HSPA5, FTL, ITGA2, HSP90AA1, TPT1, PABPC1, NPM1, NAMPT, RPS6, DCBLD2, CALM2, MT2A, PTMA, TMSB10, ASPH, ALCAM, CANX, RPLP0, CTNNB1, FN1, RPS8, PARP14, LAMC2,
EIF1, DSG2, NUCKS1, ELF3, S100A10, RPL32, RPL12, ATP1B1, RPS23, RPLP2, RPLP1, TOP2A, HMGA1, RPS24, RPL19, IFI16, STAT1, RPL26, BHLHE40, RPS19, RPS2, ENO1, RPS25, MKI67, RPL8,
G0S2, HIF1A, RPS29, FTH1, RPL11, HMGB2, TM4SF1, RPS12, RYBP, RPS16, YWHAZ, ARL6IP1, RPS27A, MDK, RPS5, SQSTM1, RPL23, ARHGAP5, RPL37A, CENPF, MAP4, RPL15, TAX1BP1, LY6E, UQCRB,
RPL34, RPS15, HSPA8, RPL7, UBC, RPS3, CD2AP, RPL9, RPL28, PAPOLA, PEG10, YWHAB, CALM1, WSB1, NFKB1, SEPTIN11, STEAP4, FHIT, ANXA1, EXT1, RPL5, OSMR, RPL37, H1-0, RAD21

Gene list: Berbamine (dihydrochloride)_NCI-H2347
Berbamine (dihydrochloride) perturbation in NCI-H2347 cell line (Tahoe Therapeutics)
